CPC006 HCC515 24H-pifithrin- ?-10.0
Homo sapiens, Enrichr library LINCS L1000 Chem Pert

Set type: genes differentially expressed after treatment with a drug or compound
Resource: https://clue.io/

Up-regulated or higher (10):
CYP1A2, INF2, PMM2, CLCNKB, CCND2, POLD4, ERGIC3, KIF18B, PMAIP1, CACFD1

Down-regulated or lower (8):
- AAK1 (AP2 associated kinase 1)
- ACADL (acyl-CoA dehydrogenase long chain)
- ANGEL2 (angel homolog 2)
- EIF4B (eukaryotic translation initiation factor 4B)
- EPRS1 (glutamyl-prolyl-tRNA synthetase 1)
- GREM2 (gremlin 2, DAN family BMP antagonist)
- RETREG2 (reticulophagy regulator family member 2)
- TACC2 (transforming acidic coiled-coil containing protein 2)
